# CPC006 PC3 6H-BRD-K35716340-12.0

Organism: Homo sapiens
Source: Enrichr library LINCS L1000 Chem Pert
Set type: genes differentially expressed after treatment with a drug or compound
Resource: https://clue.io/

Up-regulated or higher (99):
- ACAA2 (acetyl-CoA acyltransferase 2)
- ACD (ACD shelterin complex subunit and telomerase recruitment factor)
- ALDH7A1 (aldehyde dehydrogenase 7 family member A1)
- ARF6 (ARF GTPase 6)
- ARID4B (AT-rich interaction domain 4B)
- ASPN (asporin)
- ATG12 (autophagy related 12)
- ATP6V0A1 (ATPase H+ transporting V0 subunit a1)
- C2orf68 (chromosome 2 open reading frame 68)
- CA14 (carbonic anhydrase 14)
- CACYBP (calcyclin binding protein)
- CBFA2T2 (CBFA2/RUNX1 partner transcriptional co-repressor 2)
- CCND2 (cyclin D2)
- CDC16 (cell division cycle 16)
- CEP76 (centrosomal protein 76)
- CHAC1 (ChaC glutathione specific gamma-glutamylcyclotransferase 1)
- COL4A3 (collagen type IV alpha 3 chain)
- CPD (carboxypeptidase D)
- CPLX2 (complexin 2)
- CXCR4 (C-X-C motif chemokine receptor 4)
- DBI (diazepam binding inhibitor, acyl-CoA binding protein)
- DTNA (dystrobrevin alpha)
- DVL1 (dishevelled segment polarity protein 1)
- DYNLT3 (dynein light chain Tctex-type 3)
- ECPAS (Ecm29 proteasome adaptor and scaffold)
- EFNB2 (ephrin B2)
- EHD2 (EH domain containing 2)
- GBE1 (1,4-alpha-glucan branching enzyme 1)
- GMFB (glia maturation factor beta)
- GNB1 (G protein subunit beta 1)
- GYG2 (glycogenin 2)
- HAVCR1 (hepatitis A virus cellular receptor 1)
- HGD (homogentisate 1,2-dioxygenase)
- HOMER2 (homer scaffold protein 2)
- HRH3 (histamine receptor H3)
- HUNK (hormonally up-regulated Neu-associated kinase)
- HUS1 (HUS1 checkpoint clamp component)
- IGF1R (insulin like growth factor 1 receptor)
- IGHM (immunoglobulin heavy constant mu)
- INO80B (INO80 complex subunit B)
- INTS9 (integrator complex subunit 9)
- IPO9 (importin 9)
- IPPK (inositol-pentakisphosphate 2-kinase)
- ITGB1BP1 (integrin subunit beta 1 binding protein 1)
- ITGBL1 (integrin subunit beta like 1)
- KAT7 (lysine acetyltransferase 7)
- KAT8 (lysine acetyltransferase 8)
- KCNJ12 (potassium inwardly rectifying channel subfamily J member 12)
- KHDRBS3 (KH RNA binding domain containing, signal transduction associated 3)
- KIAA0319L (KIAA0319 like)
- KLHL27 (kelch like family member 27)
- LHCGR (luteinizing hormone/choriogonadotropin receptor)
- LMO4 (LIM domain only 4)
- LPAL2 (lipoprotein(a) like 2 (pseudogene))
- MAP4K5 (mitogen-activated protein kinase kinase kinase kinase 5)
- MARS1 (methionyl-tRNA synthetase 1)
- MEAK7 (MTOR associated protein MEAK7)
- MLEC (malectin)
- MPP3 (MAGUK p55 scaffold protein 3)
- NCK1 (NCK adaptor protein 1)
- NFIB (nuclear factor I B)
- NPHP4 (nephrocystin 4)
- NPM1 (nucleophosmin 1)
- NPRL3 (NPR3 like, GATOR1 complex subunit)
- NRG1 (neuregulin 1)
- NRIP3 (nuclear receptor interacting protein 3)
- NRXN2 (neurexin 2)
- ODAD2 (outer dynein arm docking complex subunit 2)
- OGT (O-linked N-acetylglucosamine (GlcNAc) transferase)
- OSBPL7 (oxysterol binding protein like 7)
- PGAM1 (phosphoglycerate mutase 1)
- PLA2G2E (phospholipase A2 group IIE)
- PLEKHH3 (pleckstrin homology, MyTH4 and FERM domain containing H3)
- POLR1HASP (POLR1H antisense, pseudogene)
- PPCDC (phosphopantothenoylcysteine decarboxylase)
- PRAMEF11 (PRAME family member 11)
- PSMD10 (proteasome 26S subunit, non-ATPase 10)
- RELB (RELB proto-oncogene, NF-kB subunit)
- SH2D3A (SH2 domain containing 3A)
- SOS2 (SOS Ras/Rho guanine nucleotide exchange factor 2)
- TAFAZZIN (tafazzin, phospholipid-lysophospholipid transacylase)
- TAX1BP1 (Tax1 binding protein 1)
- TBC1D1 (TBC1 domain family member 1)
- TJAP1 (tight junction associated protein 1)
- TM4SF1 (transmembrane 4 L six family member 1)
- UBR7 (ubiquitin protein ligase E3 component n-recognin 7)
- ULK2 (unc-51 like autophagy activating kinase 2)
- VAPB (VAMP associated protein B and C)
- XK (X-linked Kx blood group antigen, Kell and VPS13A binding protein)
- YRDC (yrdC N6-threonylcarbamoyltransferase domain containing)
- ZBTB3 (zinc finger and BTB domain containing 3)
- ZNF839 (zinc finger protein 839)
- ZNF84 (zinc finger protein 84)
- ZNF93 (zinc finger protein 93)
- ZNHIT1 (zinc finger HIT-type containing 1)
- ZNRF4 (zinc and ring finger 4)
- ZP2 (zona pellucida glycoprotein 2)
- ZRSR2 (zinc finger CCCH-type, RNA binding motif and serine/arginine rich 2)
- ZZEF1 (zinc finger ZZ-type and EF-hand domain containing 1)

Down-regulated or lower (59):
ABCG1, ABCG4, ACACB, ACOX1, ACTL7A, ADCY2, AP1M2, ARHGAP35, ARMCX6, ASAP3, ATF1, ATF4, ATG3, ATP6V1E1, ATXN7L1, AURKA, B4GALT7, BTC, CASP10, CASP2, CENPM, CEP135, CFLAR, CLDN7, CNPY2,
COL8A1, DHRS2, DUSP10, DVL2, DYNLL1, EGR4, EID1, EN1, ESRRA, FAM163A, GH1, GHRHR, HHEX, KDSR, KIF14, NPAS2, OR1D2, PLEKHJ1, PLSCR1, PRKACA, PYGL, SESN1, SIRT5, TARBP1, TIMELESS,
TMEM109, UTP25, ZSCAN18, ZSCAN2, ZSCAN5A, ZSWIM1, ZWILCH, ZWINT, ZXDC
